# ML218

Organism: Homo sapiens
Source: Harmonizome dataset DeepCoverMOA Drug Mechanisms of Action
Set type: drug perturbation
Association: gene-small molecule associations by differential expression of gene following small molecule perturbation
Measurement: protein expression by mass spectrometry

High expression (100):
- CYP1A1 (cytochrome P450 family 1 subfamily A member 1)
- IRAK2 (interleukin 1 receptor associated kinase 2)
- DZIP3 (DAZ interacting zinc finger protein 3)
- UQCC6 (ubiquinol-cytochrome c reductase complex assembly factor 6)
- LRP10 (LDL receptor related protein 10)
- SS18L1 (SS18L1 subunit of BAF chromatin remodeling complex)
- TIMP3 (TIMP metallopeptidase inhibitor 3)
- PAH (phenylalanine hydroxylase)
- LATS2 (large tumor suppressor kinase 2)
- ZCCHC24 (zinc finger CCHC-type containing 24)
- TNFRSF1A (TNF receptor superfamily member 1A)
- TSPAN3 (tetraspanin 3)
- PRNP (prion protein (Kanno blood group))
- SGSH (N-sulfoglucosamine sulfohydrolase)
- MLLT1 (MLLT1 super elongation complex subunit)
- PCSK9 (proprotein convertase subtilisin/kexin type 9)
- HMGCR (3-hydroxy-3-methylglutaryl-CoA reductase)
- CCDC9 (coiled-coil domain containing 9)
- FLCN (folliculin)
- SCNN1A (sodium channel epithelial 1 subunit alpha)
- CRIM1 (cysteine rich transmembrane BMP regulator 1)
- KIFC3 (kinesin family member C3)
- AAMDC (adipogenesis associated Mth938 domain containing)
- MED10 (mediator complex subunit 10)
- TGDS (TDP-glucose 4,6-dehydratase)
- TOB2 (transducer of ERBB2, 2)
- ARL15 (ARF like GTPase 15)
- PPP1R12B (protein phosphatase 1 regulatory subunit 12B)
- MACIR (macrophage immunometabolism regulator)
- DMTF1 (cyclin D binding myb like transcription factor 1)
- CCNDBP1 (cyclin D1 binding protein 1)
- PRAME (PRAME nuclear receptor transcriptional regulator)
- HSH2D (hematopoietic SH2 domain containing)
- ARHGAP22 (Rho GTPase activating protein 22)
- RAB11FIP4 (RAB11 family interacting protein 4)
- AGFG2 (ArfGAP with FG repeats 2)
- DDX60L (DExD/H-box 60 like)
- INPP5J (inositol polyphosphate-5-phosphatase J)
- PECR (peroxisomal trans-2-enoyl-CoA reductase)
- SEMA4D (semaphorin 4D)
- TTC8 (tetratricopeptide repeat domain 8)
- LDLR (low density lipoprotein receptor)
- CTSL (cathepsin L)
- ZNF496 (zinc finger protein 496)
- RARA (retinoic acid receptor alpha)
- IGF1R (insulin like growth factor 1 receptor)
- PLA2G6 (phospholipase A2 group VI)
- SLC30A6 (solute carrier family 30 member 6)
- FRRS1 (ferric chelate reductase 1)
- FGFR2 (fibroblast growth factor receptor 2)
- IFITM3 (interferon induced transmembrane protein 3)
- PTPRB (protein tyrosine phosphatase receptor type B)
- RASSF3 (Ras association domain family member 3)
- PARPBP (PARP1 binding protein)
- DHRS13 (dehydrogenase/reductase 13)
- UNC13D (unc-13 homolog D)
- CMC1 (C-X9-C motif containing 1)
- CYP4F22 (cytochrome P450 family 4 subfamily F member 22)
- CYP24A1 (cytochrome P450 family 24 subfamily A member 1)
- MPV17L2 (MPV17 mitochondrial inner membrane protein like 2)
- MYPOP (Myb related transcription factor, partner of profilin)
- COX19 (cytochrome c oxidase assembly factor COX19)
- SERPINE1 (serpin family E member 1)
- IL10RB (interleukin 10 receptor subunit beta)
- DMWD (DM1 locus, WD repeat containing)
- IFI35 (interferon induced protein 35)
- PRELID3B (PRELI domain containing 3B)
- RNF170 (ring finger protein 170)
- PRELID1 (PRELI domain containing 1)
- PRRG1 (proline rich and Gla domain 1)
- PHLPP1 (PH domain and leucine rich repeat protein phosphatase 1)
- MOCS1 (molybdenum cofactor synthesis 1)
- RAC3 (Rac family small GTPase 3)
- MAP2 (microtubule associated protein 2)
- LRP4 (LDL receptor related protein 4)
- SAYSD1 (SAYSVFN motif domain containing 1)
- BCL9 (BCL9 transcription coactivator)
- ISL2 (ISL LIM homeobox 2)
- PUF60 (poly(U) binding splicing factor 60)
- TBX3 (T-box transcription factor 3)
- USP19 (ubiquitin specific peptidase 19)
- CD63 (CD63 molecule)
- FAM120C (family with sequence similarity 120 member C)
- NEU1 (neuraminidase 1)
- PCDH1 (protocadherin 1)
- ZNF205 (zinc finger protein 205)
- KLHL18 (kelch like family member 18)
- ITPRIPL1 (ITPRIP like 1)
- WDR41 (WD repeat domain 41)
- TMEM135 (transmembrane protein 135)
- R3HDM4 (R3H domain containing 4)
- FAM171B (family with sequence similarity 171 member B)
- GORASP1 (golgi reassembly stacking protein 1)
- MAFK (MAF bZIP transcription factor K)
- CDKN1A (cyclin dependent kinase inhibitor 1A)
- TACSTD2 (tumor associated calcium signal transducer 2)
- ITGB8 (integrin subunit beta 8)
- GBA2 (glucosylceramidase beta 2)
- CNTNAP1 (contactin associated protein 1)
- DERPC (DERPC proline and glycine rich nuclear protein)

Low expression (100):
KLHL23, SRD5A3, REV3L, TMCC1, CELSR3, DOCK3, TTN, ALS2CL, TM7SF3, FLII, REX1BD, CROCC2, ASAH1, HYCC2, MCF2L, PTPN18, NAAA, CDA, ADSS1, F8A1, ZNF430, MT2A, KBTBD11, SLC12A8, PSMG4,
TMEM179B, COL13A1, SLC35A3, ITGB1, LIPA, UQCRH, HKDC1, ZBTB39, DNPH1, LSM10, CLN5, PLSCR1, SBSN, TJAP1, ACTBL2, SLC22A5, GEMIN8, BAIAP2, MORC4, CCDC66, IMMT, PDCD2L, VWDE, NCKAP1L, MT-CO2,
HTD2, USP37, TRAPPC2, EIF4EBP1, CDIPT, CABLES2, RIPK4, APBA3, TP53, SPNS1, PAK5, LPIN2, MT1F, LRRCC1, AZGP1, SIAH1, MAP3K5, TMEM106C, ABCB11, DRC4, MTPAP, TMEM65, WTIP, PTPMT1, SLC39A11,
ARID5B, ZNF611, MT1E, SH2B2, RIPOR1, PLA2G12A, MRPL55, DUSP5, CADPS2, WASHC3, FAM241B, METAP2, MYO15A, CCDC150, TPP1, MT1X, TOM1, CNBP, GARRE1, RAD51, BMP8A, NOL3, TMEM242, DIRAS1, SLC5A6

Link: https://pubchem.ncbi.nlm.nih.gov/compound/45115620
